Set: Atac Mll-Enl Ebp Hoxa GSE153622 1
Species: Mus musculus
Database: Enrichr library RNAseq Automatic GEO Signatures Mouse
Study: GSE153622
Set type: genes differentially expressed between conditions of a GEO RNA-seq study

Up-regulated or higher (250):
0610030E20Rik, Aatf, Aatk, Ablim1, Acin1, Acss1, Adamts17, Adgrg3, Adpgk, Agap1, Ahi1, Ampd2, Ank, Ankrd22, Ano4, Arhgap45, Ark2c, Arl2bp, Arl4c, Ascc1, Atxn7l3b, B4galnt4, B9d2, Bahcc1, Bloc1s2,
Camk1d, Cars2, Cbfa2t3, Ccdc116, Ccdc149, Ccno, Cd244a, Cd34, Cd63, Cdc14a, Cdh1, Cdh17, Cebpe, Cerk, Chst13, Cited2, Ckap4, Cnn2, Cnpy2, Cops7b, Cpa3, Cr1l, Cst7, Ctdsp2, Cyfip2,
Dapp1, Dbp, Dctd, Dsp, Dstyk, Dus4l, Eif2ak4, Eif3f, Eif4b, Elane, Enah, Epcip, Erg, Exoc3, Fbxo7, Fcgr3, Fchsd2, Galm, Ganc, Gapt, Gata2, Gdpd3, Gfod1, Gm19680, Gm20683,
Gm44245, Gm9821, Gmip, Gna11, Gna15, Gpr150, Gramd4, Ppox, Hipk2, Hmga2, Hnrnph3, Ifitm1, Igfbp4, Ikzf2, Il18rap, Inka2, Itga2b, Itgax, Itgb7, Itsn1, Jak2, Kif17, L1cam, Lman2l, Lratd2,
Lrrc1, Lrrfip2, Lsm7, Lta4h, Macroh2a1, Maml3, Map3k6, Mapk4, Mast3, Mc5r, Mcm9, Micu1, Mmp9, Mogat2, Mon1b, Mrtfa, Msh2, Msrb2, mt-Cytb, Mxd4, Myb, Ncf2, Neurl3, Nrg1, Nrgn,
Nrip1, Oaf, Olfm4, Orai2, Pabpc1, Pabpc4, Padi2, Paip2, Palm, Pan3, Paox, Paxbp1, Pdgfrb, Pglyrp1, Phkb, Pias3, Pip4k2a, Pak1, Plcg2, Pnpla7, Ppp1r12b, Ppp1r42, Ppp2r3c, Ppt1, Prkag2,
Prob1, Prorp, Prss57, Prtn3, Psenen, Psrc1, Ptger3, Ptpn18, Ptpn7, Ptpre, Ptprr, Pus3, Rab38, Rab5b, Rapsn, Rcsd1, Rdh10, Pan2, Repin1, Rev1, Rfx3, Ric8b, Ripor1, Rnf139, Rnf167,
Rnf43, Rpl13, Rpl14, Rpl14-ps1, Rpl18a, Rpl21, Rpl22, Rpl23a, Rpl30, Rpl36a-ps2, Rpl36a, Rps17, Rps20, Rps23, Rps27a, Rps28, Rps3a1, Rps6ka1, Rps7-ps3, S100a11, Samd4, Scfd1, Sec22c, Sfn, Sh2d5,
Slc22a15, Slc2a3, Slc35e3, Slc9a9, Smad3, Sox4, Spns2, Spns3, Ssr4, Stap1, Stfa1, Stx3, Supt4a, Tacc1, Tcp11l2, Tdrd5, Tesk2, Tespa1, Tfap4, Tfdp1, Timm9, Tle2, Tmed3, Tmem215, Tmem72,
Tnrc18, Tob2, Trim11, Trim45, Trp53i11, Trub1, Tspan32, Ugt1a7c, Unc5b, Usp21, Vamp1, Vipr1, Xpc, Xylt1, Ydjc, Zbed6, Zbtb16, Zbtb44, Zfp36l2, Zfp687, Zfp773, Zfyve27, Zkscan3, Znrf1, Zranb3

Down-regulated or lower (250):
Vps29, Lsm14b, Svil, Mpp1, Txndc12, Il6st, Rell1, Xylt2, Adissp, Matn2, Clec4e, Stard5, Slc7a2, Twf1, Cpeb4, Ctsd, Pde3b, Bcl2l13, Bcar3, Wdr81, Hmox1, Cd9, Trim3, Plin2, Ssh1,
Dnase2a, Clcn5, Clec4d, Snx2, Nptn, Bltp3a, Tpm4, Clock, Aldh3b1, Renbp, Rassf10, Mgat4b, Sdcbp, B4galt5, E2f2, Ndufs4, Ppfibp1, Abca3, Mvp, Zik1, Serpinf1, Mcub, Cenpb, Pttg1, Tbcel,
Dock7, Shoc2, Ece1, Xylb, Lxn, Arhgap31, Blvrb, Efr3a, Pgam1, Stim1, Engase, Cebpa, G6pdx, Nlrc4, Mitf, Limd1, Efcab14, Rhbdf2, Tapt1, Atp6v1g1, Fam20c, Man1a, Dbndd2, Nab2, Cnp,
Atp6ap2, Acox1, Glrx, H2-Q4, Slc16a10, Tulp4, Snx18, Serpinb9e, Ppt2, Stt3b, Rbfox2, Atg4c, Tpp1, Ccl6, Ilrun, Ctsa, Rusc2, Tuba1c, Gosr1, Sash1, Gch1, Zcchc3, Sidt2, Capg, Ptpn12,
Acta2, Mical3, Chp1, Pcyox1, Cebpb, Pak1ip1, Stat3, Slc27a1, Arhgef7, Lcp2, Mst1, Wsb2, Prdx4, Atp6v1a, Gnb1, Rtl6, Irak2, Vmp1, Maged2, Tbc1d24, Atg4d, Rapgef5, Rrbp1, Prelid3b, Anxa4,
Cd68, B3gnt3, Inf2, Cfap57, Slc37a2, Nrp2, Sh3glb1, Glra3, Pde8a, Entpd4, Map1lc3b, Fbxl5, Poglut1, Dstn, Atp6v0a1, Zbtb4, Cndp2, Ccl3, Pea15a, H6pd, Rragc, Lzts3, Gjb3, App, Fzd7,
Grap, Tubb2a, Tgoln1, Gstm2, Sgpl1, Coq3, Prkx, Epb41l2, Tmc7, Itm2c, Ly75, Mapk7, Ftl1, Fnbp1l, Tbc1d10a, Kat2b, Gramd2b, Ctsz, Otogl, Ctnna1, Pgs1, Plcb1, Prkar2b, Snx5, Caskin2,
Scpep1, Arsg, Slc25a20, Zfp518b, Gna12, Plxna1, Kif1b, Fbxl14, Nrg2, Slc25a10, Mmp19, Crim1, Lrrc8b, Tfec, Otub2, Cd79b, Picalm, Chpt1, Me2, Shtn1, Dync1i2, Ech1, Aldh1b1, Abcc5, Gpcpd1,
Fbn1, Tacc2, Mtf1, Abhd5, F7, Ncoa3, Tmc8, Zc3h12c, Smad1, Optn, Adcy3, Rbpms, Rab34, Grk5, Aplp2, Prrc2b, Gpr84, Acvr1b, Galnt6, Ehd1, Stom, Ndel1, Acadvl, Tanc1, Litaf,
Sh3rf1, Gypc, Ric1, Fam168a, Colec12, Sbf2, Rnf157, Pkdcc, Adipor2, Anxa2, Aff2, Mfsd1, Sgk1, Creb3l1, Preb, Cpt1a, Mfsd11, Itga6, Slc12a7, Cep162, Npc1, Ccr2, Xpnpep1, Slc31a1, Lrp11
